Gene list: Genes Changed In HdhQ150 Vs WT Mice GSE139847
Species: Homo sapiens
Database: Enrichr library HDSigDB Human 2021
Study: GSE139847
Set type: gene signatures collected for Huntington's disease research
Resource: https://www.hdinhd.org/

Genes (439):
TMPRSS6, GDPD5, KCNG1, EPHA8, CD200, NPTXR, RYR1, BHLHE22, GIT1, GPRIN3, MAPK4, ASIC4, INF2, MGLL, TMC3, BAIAP2, GIPC2, HOMER2, ANKRD63, JCAD, GPR161, NR2F2, SIDT1, LITAF, CLDN11,
TOX3, PENK, NDRG4, PDYN, ADRA2C, MAL, CCDC85A, CA11, NGEF, IDO1, CBS, PTPN14, SYT2, CHL1, ARHGEF10L, PPP3CA, SOX11, PDP1, ZFPM1, GLUL, RGS9, CADPS2, LYPD1, SYT6, SCN4B,
ACVR1C, KDM4B, RGS4, PCDHGA2, RAP2A, HAPLN2, PTPRVP, RASL10B, MBP, NDN, PCP4L1, CBX4, GPR88, STUM, TMEM200A, CLSPN, FGD4, ESR1, ASPA, SRRT, IL33, ADCY8, KRT10, LCORL, CCDC71L,
ABI3BP, FSTL5, NPAS4, ATP2B1, GLRA3, RASSF3, GRHL1, WIPF3, ALOXE3, DYRK2, N4BP3, ARHGEF39, JUN, GNAI1, PTPN7, VRK1, NETO2, WNT8B, APAF1, PCDH15, RPS19, NEXN, FGFR2, FA2H, CPNE7,
JUNB, IER5L, ZNF618, CEP170, RBCK1, PDLIM2, PTCH2, FXYD6, CAMK4, PPP1R1A, PMP22, TRHR, FTH1, SMG5, FHIP2B, SLMAP, MFRP, LYNX1-SLURP2, STAC2, TMEM200B, MGAT4B, PCDHA3, RHOBTB2, CADM1, CD36,
GABRD, CNTNAP3C, SUN2, ATP2B4, SMOC1, DRD1, CLEC12A, SSTR1, PRKCB, EXD2, SPRY2, MCAM, PRR18, CKB, HPCAL1, ACVR2A, RGS11, DBP, COL11A2, KIF17, CA2, ERBIN, VWA7, KCNC4, PLXNC1,
TESC, TGFA, CHRM4, GPRIN1, EGR2, NR3C2, TSPAN2, PTPN5, ITPR1, TMTC4, PCSK1, CHCHD10, KLF9, AREL1, KCNIP2, SGK1, FGF3, MYO18A, FAAH, RAPGEF4, CAP1, CIART, NEFM, TMEM215, HBB,
KLK6, LRRC10B, ZSWIM6, UGT8, CDK14, ZFP57, INPP5J, CNTNAP3B, SEC14L1, ITGA4, SYNDIG1L, SLC4A11, CBR3, PARM1, PANTR1, RASGRP2, KCNJ4, PPP1R9B, FAT4, DDIT4L, TPM2, GPR83, SERPINA3, SYT17, DRD2,
EPB41L4B, GSG1L, COL23A1, RNF207, NR2F1, PDZD2, KCNK1, GPR6, ETV1, TRPC7, HRH3, GPD2, SHB, WNK4, KDM3A, ABCA8, GABRA2, PDE8A, MT2A, MIAT, AVPI1, COL25A1, ITGA5, SH3RF2, POU3F1,
CNTNAP3, DLX6, HBD, VSTM2A, MXI1, PDE1B, CPNE9, LMO2, LINGO3, CNR1, ARHGAP10, C1QTNF4, NPY2R, UPB1, GATM, NEAT1, SLIT2, GNG7, ANGPT1, HIPK4, RPL18A, PCP4, RHOG, DDX11L8, CCDC187,
OSBPL3, PMEPA1, FOXP1, GRM4, ADCY5, HBA2, ELAPOR1, TTYH1, USP2, B4GALT6, PPP1R16B, PTPRO, LSAMP, POLR2A, FXYD6P3, PPP1CA, ZDBF2, SERPINB1, TRNP1, CCDC85B, DNER, RXRG, UQCRQ, MEIS2, PPP4R4,
CCDC88C, RASD2, UNC5D, FAM110B, NCAM2, PRKCH, WFS1, TCF7, THEM6, NFYA, ADCYAP1, SYT12, ADAMTS3, BRINP3, SLC44A5, RBP4, NPY, LGI2, LZTS3, MT1X, ALDH1A1, REM2, IER5, PSD, SLAIN1,
C2CD4C, DDX11, ARL4D, C1QTNF5, KCNAB1, CA10, KCNQ5, KAZN, CAMK2D, DDX12P, CCM2, SERTM1, SLIT1, AK4P3, GPR139, STRN, PAPLN, ACVRL1, KCNK13, ADNP, KCTD1, USP28, SLC35D3, NNT, CPLX1,
SBSN, TRIM59, LRRK2, PHACTR1, SNX25, TIMP2, QDPR, PPP1R1B, NFIB, MXD1, SEC14L3, FAM184B, TRA2A, CACNA2D3, IGHM, CYP4X1, RPS6KA4, RARB, MTCL1, MAP7, HBA1, C1QL3, C8orf44-SGK3, DCN, PCDH20,
GABRG1, TBC1D8, MPDZ, SEMA5B, OXTR, COX8A, VGLL3, BOK, THBS4, PLAGL1, NCOA7, TMOD1, DBNDD2, NEUROD1, SHANK3, EGR4, LRRN1, PIM3, PCDH8, KCNT1, KCTD4, CD4, SLC24A2, SH2D5, TP53I11,
HSPA13, PLLP, ILDR2, RAP1GAP, DESI1, STARD10, GRIN2C, CSRP1, PDE10A, DLGAP3, LYNX1, HTRA1, AK4, GPX6, KCTD17, NECTIN1, STRIP2, ARID5B, NDST3, MAP6D1, MARCKSL1, IGSF9, PPP1R12C, PLK5, ID4,
OGFOD1, HMBS, CDK19, BCR, ACTB, N4BP2, KCNH4, SMPD3, TSLIG3C, SSBP4, CNTN1, PPP1CC, ADORA2A, SACK1D, KCNAB3, SGK3, GRM3, PBRM1, ZNF180, ASPNAT, MAFA, CCN3, HLF, CCND1, DUSP1,
PDE7B, ACTN2, NPAS2, DMKN, SFMBT2, FBXL16, HPCA, PGAP1, KRT9, TAFA1, ONECUT2, SCARA3, ZFYVE28, SERPINA9
